# Erdafitinib _J82

Organism: Homo sapiens
Source: Harmonizome dataset Tahoe Therapeutics Tahoe 100M Perturbation Atlas
Set type: drug perturbation
Association: gene-drug perturbation associations by differential expression of gene following drug perturbation
Measurement: gene expression by RNA-seq

Erdafitinib perturbation in J82 cell line (Tahoe Therapeutics)

Increased expression (100):
PLOD2, MT2A, NDRG1, ENO1, FTL, LDHA, HSP90AB1, HSP90AA1, FTH1, HSP90B1, RPL35A, GBE1, INTS6, SET, DST, MYH9, RPS3, ANXA1, PGK1, FLNB, PABPC1, RPS12, JUN, HNRNPA2B1, HNRNPA1,
VIM, RPS8, NAP1L1, RND3, HSPH1, SOD2, DTNA, RPL26, EEF2, RPL23, DNAJA1, MKI67, ZSWIM6, KTN1, EIF1, RPLP1, NEDD4L, PLIN2, HNRNPU, RAI14, RPL30, RACK1, RPL12, PHACTR1, HSPD1,
MORF4L2, ABTB2, YBX1, ANXA2, CALM1, EGFR, RPL11, RUNX1, ABL2, TLE4, ASPH, RPL7, RPS17, RPL31, NIBAN2, SPTAN1, YWHAZ, FAM107B, YWHAE, LAMC1, PPP1R15A, CXCL8, LOC112694756, MCL1, RPS20,
TPM3, SLIT2, EEF1G, RPL37, SRRM2, CAVIN1, SPTBN1, SFTPA2, NPM1, BHLHE40, ERRFI1, HIVEP2, HLA-E, PKM, PODXL, APLP2, BNIP3, LPP, EIF2S2, S100A10, AKAP12, HSPA8, P4HA1, DYNC1H1, PDIA6

Decreased expression (100):
FN1 HLA-B NALF1 POTEF MT1X SERPINE1 GAPDH ABI3BP DEK PHLDB2 EXT1 POSTN MARCKS B4GALT5 OSMR ETS1 ERBIN SULF1 PLCB4 CTSD ARF4 KRT7 NUCKS1 DDAH1 NUP153
STAU1 SLC12A8 NKTR PFN1 SEC61A1 COPB1 PTBP3 TFPI CCND1 SEC22B TCERG1 ARFGEF2 MAP1B NEK7 DLG1 TUBA1B GOLT1B ATP13A3 SMC5 UBE2D2 SENP5 RPS6KC1 RHOBTB3 SETD5 CLTC
LY6E IQCJ-SCHIP1 ZNF804A NUP214 RBM25 ITCH H1-4 AXL COPA TMEM41B CCDC80 IGFBP3 CBFA2T2 TPM1 EIF4A1 MAPK8 CCBE1 VPS53 SCFD2 IARS1 ZXDC BTBD10 TMEM263 ACTR3 TMEM87A
GNB1 GPR107 KHDRBS1 CDK17 HIF1A NPPB SBF2 GORASP2 LATS2 VMP1 P4HB ANKRD17 ATP2A2 MON2 PDXDC1 RAP1B CALU SH3RF1 BPNT2 SLC9A8 GOLGA4 CAPZB SREK1 FOSL1 FAR1
